Set: LJP005 BT20 24H-dovitinib-1.11
Species: Homo sapiens
Database: Enrichr library LINCS L1000 Chem Pert
Set type: genes differentially expressed after treatment with a drug or compound
Resource: https://clue.io/

Up-regulated or higher (12):
- LAMP3 (lysosome associated membrane protein 3)
- FZD6 (frizzled class receptor 6)
- TPD52L1 (TPD52 like 1)
- TFF1 (trefoil factor 1)
- RBP1 (retinol binding protein 1)
- FABP4 (fatty acid binding protein 4)
- ANOS1 (anosmin 1)
- CSF2RB (colony stimulating factor 2 receptor subunit beta)
- ME1 (malic enzyme 1)
- ADO (2-aminoethanethiol dioxygenase)
- DCPH1 (damage control phosphatase 1)
- THBS4 (thrombospondin 4)

Down-regulated or lower (16):
- PIP (prolactin induced protein)
- PLK2 (polo like kinase 2)
- EMP3 (epithelial membrane protein 3 (MAM blood group))
- COL6A3 (collagen type VI alpha 3 chain)
- TMC5 (transmembrane channel like 5)
- VSNL1 (visinin like 1)
- YTHDF1 (YTH N6-methyladenosine RNA binding protein F1)
- TF (transferrin)
- RNASET2 (ribonuclease T2)
- SFN (stratifin)
- CFB (complement factor B)
- KYNU (kynureninase)
- PLAAT4 (phospholipase A and acyltransferase 4)
- IER5 (immediate early response 5)
- SLC25A46 (solute carrier family 25 member 46)
- APOE (apolipoprotein E)
